Organism: Homo sapiens
Source: Enrichr library LINCS L1000 Chem Pert
Set type: genes differentially expressed after treatment with a drug or compound
Resource: https://clue.io/

Up-regulated or higher (15):
ITGA4, CCHCR1, CPOX, CCNB1, ZNF83, HMOX1, BRD3OS, ZNF821, BAG3, H2BC8, OR1D2, INPP5B, CFLAR, SLC29A1, ZNF862

Down-regulated or lower (4):
ARHGAP33, CIB2, GABRR2, RAI14

Set: CPC015 MCF7 6H-pirenperone-10.0
